Organism: Homo sapiens
Source: BioGRID ORCS
Library: Human CRISPR Library v.1.1 (CRISPRn, knockout, Cas9)
Format: Pool, negative selection
Genes scored: 17995
Analysis: BAGEL
Hit criterion: Score.1 (Bayes Factor) > 0.0
Study: Behan FM (2019), PMID 30971826

Hits (933):
VCY, USP17L5, TINF2, TBC1D3F, SRSF3, SMU1, RPS8, RPS28, RPS23, RPS15, RPS14, RPS12, RPL32, RPL18A, RPL13, RGPD6, PRAMEF5, LCE1E, H2BC7, FAM86B1, EIF4A3, BCL2L2-PABPN1, ALG1L1P, SRP54, RPL6,
KIF11, RPS5, ERVW-1, UBL5, TERF1, ESPL1, SNRPA1, RPL3, RPL30, RPS3, SNRPE, PRAMEF6, PLGLB2, SF3B5, RPS19, POLR2A, RPL11, CDC27, SNRPF, POLR1F, MAD2L1, GPX4, RPL36, POLR2B, PRPF38A,
RPL23, YARS1, PSMA6, RPS11, RAN, RBM39, XAB2, NUTF2, RPLP1, PSMA3, DAD1, RPL10A, RPS21, RPL17, AURKB, RPL8, DHDDS, PPP1R12A, RPL19, NPIPA5, HNRNPL, CSE1L, DDX47, RPL37A, PPIL2,
SARS1, RPS7, RPL7, RPL27A, PCNA, CDK1, THOC2, RPL5, NSF, RPL36A, RPA1, RPAP1, EIF1AX, FAU, GTPBP4, PSMA2, HSPA8, RPS16, RRM1, TUBB, RPS20, H2AC14, EIF4E, CPSF3, SF1,
RPS27A, CKAP5, RPL15, POLD1, XRCC6, PSMA7, WDR33, PAFAH1B1, TARDBP, SNRPD3, LTO1, WEE1, NOP16, YBX1, PSMC6, TRAPPC3, SNU13, UBTF, DARS1, PSMD11, EFTUD2, EEF1B2, KIF23, PHB2, OGT,
CCNK, POLR2F, IARS1, CCT8, RPS6, ABCE1, SART3, TSLIG1, H2BC15, SRP19, IMP3, SNRPD1, NUS1, PHB1, PUF60, NARS1, HEATR1, RBMX, SNRPG, PSMB5, POLR3A, POLR2C, RPS18, EIF3F, DDX54,
WDR75, PSMC3, PTPN11, 729574, TONSL, RPL31, CHMP2A, RUVBL2, CRNKL1, VPS28, IGBP1, TLK1, NOP58, SRSF1, RPS15A, ERH, CCND1, MED20, RPL21, RABL2A, SS18L2, NSL1, WDR43, DKC1, RPL34,
GTF2E2, TOP2A, MDN1, POLR1B, C19orf53, ANAPC4, CDC16, VARS1, UBE2D3, RPSA, GARS1, PSMD3, RACK1, PSMB4, PSMD12, TMA7, EEF2, ARL2, AQR, ISCU, VCP, PRC1, SPC24, MED14, NOL9,
CNOT3, EIF2B5, NEDD8, CENPE, MARS1, LSM2, TRMT112, PSMB3, PLK1, RAMAC, KAT8, PSMA1, VPS25, RPL13A, CTCF, GPN2, TCP1, CLP1, TUBGCP4, NAA50, ACTR10, SF3A3, RPL7L1, UBE2C, MCM7,
ERCC3, RPL22, FERMT2, HNRNPK, SUPT5H, PREB, PRPF31, RPL7A, POLR2E, MED11, CHMP7, SF3B3, QARS1, CHAF1B, RPS9, CDC7, SRSF7, PSMG4, SEC61A1, CHEK1, USP7, PPWD1, SBDS, RSL1D1, LSM5,
GABPA, EIF2B2, ATP6V0D1, SPDL1, DHX37, IFITM3, PES1, DDX56, FBXO5, PSMC4, CCT3, RRS1, ANAPC10, ELOB, CTDP1, TARS1, MAK16, RPA2, ZCCHC9, LIMS4, RPL27, TSR2, SLC35B1, PPAN, FARSB,
PNO1, SACM1L, NAPA, SF3B6, GOLGA6A, DYNC1I2, UBE2I, PSMB2, PRPF19, NBPF4, GRB2, EIF3A, ELOC, RAD51C, BOP1, PSMD6, MED6, LSM4, NRDE2, RPF2, CENPK, POLR3B, EWSR1, TRAPPC1, RPL38,
MED31, DEFB103B, EIF1, NIP7, ACTL6A, NUP85, POLR2D, DDX21, RCL1, EIF3I, COPB1, ECD, EIF2B4, ZNF705D, DTL, DYNLRB1, LAS1L, ALG2, RHOQ, RPP38, GNL3, COPZ1, UPF2, COPA, COPS5,
UFD1, MED28, DBR1, POLR2H, LCE1A, SAE1, GINS1, RPL26, EIF6, PLK4, EIF2S3, KIF18A, RPP21, NAA15, RPS24, SRSF2, DEXI, RPL14, PAK1IP1, INTS2, UBB, PPP1CB, PRMT1, DDX10, PRELID1,
KRTAP4-11, GGPS1, RBBP4, TUBA1B, LSM3, CCNA2, CENPM, RFC5, COPB2, RRM2, PRIM1, DHX33, WDR18, EIF3B, TOP3A, TAF1B, EIF3G, USP39, PSMC2, HAUS1, TMED10, TRIM37, BRF2, GINS4, BIRC5,
ATP6V0C, RANGAP1, SPC25, RPS13, UTP6, TCOF1, NCAPG2, POTEJ, UTP20, POLR2L, EPRS1, RRN3, DHX9, H2BC4, PSMD4, CCT6A, RSL24D1, YAE1, DUT, SMC4, CTAG1B, NUCLEOLIN, HMGCS1, TXNL4A, ANAPC1,
TBL3, PPP4C, SEC61G, TICRR, CWC22, GGTLC2, CENPC, NAT10, BYSL, SNW1, TRAPPC2, INTS9, PRMT5, KIN, DENR, PSMC5, CRIPTO, TTC27, NUP160, U2AF2, H3-4, CDT1, CDC45, PGGT1B, TRIM49D1,
PDCD11, RPL35A, UXT, PRB4, UPF1, LDHA, GTF2B, CDC73, KRABD4, SDHC, AARS1, SDAD1, CDC20, NRF1, RABGGTB, RCC1, NOPCHAP1, SPOUT1, SNRPD2, RPL18, SNRPB, ULBP2, RPL24, AAMP, UBE2M,
U2AF1, IGF1R, LONP1, TEX10, CDC5L, SUPT16H, ORC6, PSMB6, PDPK1, CENPW, NOB1, BAK1, DHFR2, BUD23, CARS1, MTREX, HAUS4, H2BC11, RPL35, TUBGCP6, FBXW11, TRNT1, RPA3, ATP2A2, PSMA4,
MCM4, LARS1, EIF2S2, TPT1, DYNC1H1, ELP4, DHX36, ATP6V1A, COPS2, DUXA, DNMT1, SLC25A38, ISY1-RAB43, USP10, RPL28, HAUS6, LIMS3, RAB1B, RNMT, RPL12, DIMT1, RPS2, SF3A2, MDM4, RBX1,
EIF3C, ALG11, CDC123, RFC3, KRTAP5-6, PSMD2, MDM2, INTS11, IPO13, MCTS1, SNAPC3, UBA1, DDX49, INTS4, RBMXL1, RHEB, NEDD1, PWP2, SUMO2, CSNK1A1, SKA1, KRT81, NCBP2, HCFC1, RNF4,
TUBA1C, PPIA, RAC1, MAGOH, PFDN5, DSCR4, NIFK, NOL10, UBA2, PSMB7, HAUS7, WBP1, NPLOC4, VCF2, PRR23D1, VCX2, FTSJ3, CDK9, URI1, CINP, ADRM1, LSM7, ALDOA, GINS2, FCF1,
ATP5MG, WDR12, PRELID3B, NLE1, POLR2K, SRBD1, NUP133, PDRG1, DONSON, MCM5, GTF2IRD2B, PABPN1, ALG1, DHX15, SMC1A, CPSF2, H2AC17, RGPD2, KARS1, EIF2S1, TUBG1, PSMD13, NHP2, SNUPN, RPS10,
PPM1D, NPM1, TIMM23, CTAGE9, PPP2R5E, BMS1, H2AC16, SYS1, EIF4H, NUP155, KRTAP10-4, SAP30BP, H2AC15, HAUS5, NUP88, POLE2, EFL1, IL9R, LMNA, NUDT21, MCM2, CLEC18C, DPH3, SSX1, NDE1,
RP9, EIF5A, PPP2R1A, PSMA5, LCE1F, TUT1, H3C13, COPS6, UBA52, PPP1R11, CIAO3, NUDC, DDX3X, XRCC5, ITGAV, ABCF1, WARS1, CHAF1A, CENPN, NCAPH2, SSU72, TPX2, SNAPC4, ATP6V1D, EIF3D,
DDB1, PFDN2, MTBP, SEM1, COPS8, PPP1R7, RAD1, ARHGEF35, ZNG1A, TMEM183A, FECH, SOD1, CDK11A, PRPF38B, CDC6, ELP6, EXOSC4, MRGBP, RUVBL1, RAE1, ARPC4, FARSA, VRK1, ISY1, POP1,
GJA1, PRR13, KCMF1, AFG3L2, DCTN2, ISG20L2, WDR70, H2BC9, MYC, PISD, UQCRH, NCAPG, NOL7, EEF1A1, COX20, NCBP1, GRWD1, RTF2, RPL26L1, RRP9, RPLP0, ITGB5, ZNF285, SPCS3, SENP6,
TRAPPC13, ZNG1C, NUDT4, DDOST, UTP25, RACGAP1, SSB, POLR1H, DDX18, NKAP, POLR2I, SRCAP, ARPC3, SF3A1, RIOK1, TANGO6, SRP72, EXOSC6, SAP18, XCL1, ZNF479, KPNB1, H2BC12, NCAPD3, CLEC18B,
MUC20, BRF1, RNGTT, ZBTB35, SRP9, CDC37, ARFRP1, COX7C, FNTA, RALBP1, DEFB104B, SLBP, SMC6, ELP3, PSMC1, BUB3, URB2, RRP15, GRPEL1, SEC13, XRN2, DCTN5, PMF1, NUTM2F, NCAPH,
ALG14, RRP7A, PPP1R10, KANSL2, MCM6, SMG6, POLR1C, CDK6, OTOP1, NACA, CTDNEP1, NOLC1, YJU2, GNL3L, JUN, MAPRE1, LYRM4, SMC3, RPL4, FSAF1, RRP1, HIRA, LSM11, CSTF3, PIGY,
ATP5MC2, RBBP5, UBE2S, CCT2, SF3B4, MED22, WWTR1, SSRP1, AATF, OLA1, SEC63, TUBGCP3, TOPBP1, SMS, ZPR1, RAD17, H2BC3, ZNHIT2, USP5, CNOT1, SMARCE1, GOLGA6B, UTP4, NFS1, AKIRIN2,
HUWE1, ABRAXAS1, NUF2, ACTR2, MCM3AP, ATP5MC1, TIMM10, RPS4X, EIF3M, DHX16, TOMM22, H3C14, FAM25A, H2BC13, LIG1, BOLA3, HNRNPU, GTF2A2, RMP64, OPA1, PHAX, CRKL, SUPT6H, CEND1, SPRR1B,
TUBGCP2, NOP2, PPA1, FANCI, TNPO3, SDE2, CSK, ELP1, MZT1, NOC2L, NVL, TFIP11, RBM22, BTBD7, COXFA4, STRADB, BRIX1, TRAPPC8, POLR3C, KRTAP19-6, XAGE3, NOL6, PABPC1, AK4, EXOSC7,
DDX11, CRCP, SNRNP200, MPHOSPH10, RNF113A, NPAT, RBM17, HAUS8, CDC42, LSG1, TOMM40, EIF5, CHERP, TBCB, HMGA1, PCBP1, DCLRE1B, COG8, YWHAZ, PRAC1, POLD2, PSMG3, FNBP4, PWP1, STRAP,
OCM2, POP4, TIMELESS, KRTAP5-1, SPCS2, KMT2A, INTS8, METAP1, USPL1, CCNH, SOX3, PRAMEF7, MIS12, ANKRD36, HAUS3, OSBPL2, LUC7L3, H2AJ, VDAC3, HSP90B1, ZNF141, EXOSC3, ATP6V1G1, ELAC2, BRI3,
MBD3L3, PDCD5, EXTL2, APIP, TP53RK, SETD1A, YKT6, MRPL34, ABCB7, UTP18, NHSL3, BRD4, GEMIN6, MCRS1, COPE, SSX4, PLRG1, HEATR3, LYZL2, ERCC2, GGTLC1, FBLIM1, VMP1, MALL, GPN1,
ZNF830, GEMIN8, TIMM9, KRTAP4-4, SCGB1C1, RARS1, WDR1, ARHGAP11A, PDCD7, SKA2, EIF3CL, GABARAP, POLR2G, BCLAF1, TRAPPC5, SLC9B1, BTF3L4, SNAPC2, EIF5AL1, FBL, SLU7, SNRPB2, SSX2, RAD21, SKP2,
LSM10, ARCN1, WDR36, RCN1, KRTAP12-4, TUBGCP5, FIP1L1, NOL12

Screen: Cell-essential genes in D-502MG
Genes with a Scaled Bayesian Factor (BF) greater than 0 were identified as fitness genes (hits) for this cell line in this CRISPR screen. The modified BAGEL analysis computed gene-level BFs by the sgRNAs by averaging them instead of summing them. A 5% FDR threshold was used.
Cells: D-502MG (Glioblastoma Cell Line)
Setup: Timecourse, 14 Days
Phenotype: cell proliferation
